Organism: Homo sapiens
Source: Harmonizome dataset LINCS L1000 CMAP CRISPR Knockout Consensus Signatures
Set type: gene perturbation
Association: gene-gene associations by differential expression of gene A following perturbation of gene B
Measurement: gene expression by L1000 assay

Increased expression (250):
S100A9, S100A8, RARRES1, CSTA, PCNA, CAMK2N1, GLUL, FGL2, MNDA, ENO2, LYZ, CLEC4A, FCER1A, STEAP1, MS4A6A, CA2, RGS10, GZMA, PRKAR2B, CXCL9, MSMB, FCER1G, COL4A5, TMEM230, ALDH1A2,
MAPK13, NUSAP1, PAK1, IVNS1ABP, SLC22A4, BCL2A1, ARG1, HSD11B1, FYB1, IGSF6, GCA, SORD, MGAT4A, CETN2, CD1E, CCNB1IP1, SLC44A4, ARPP19, CD9, ATG5, EMX2, FCGR2B, RNASE2, TMEM14B, MAP7,
ITGAE, MS4A4A, MREG, C1RL, SPINT2, SLC6A8, COG5, MPO, RASGRP1, VCAM1, FCGR3B, SELENOT, S100A12, GZMB, DHRS9, MMP8, LPAR6, EAPP, PLGRKT, MKKS, HBB, CNOT8, IL18RAP, CD14, CST7,
CITED2, CEACAM8, FCN1, CHP1, PRKACB, RSL24D1, PTGS2, GREB1, CLEC5A, DAZAP2, PRKAG1, CD200, PHB2, MAN1A1, CD2, PPP3CB, TOX3, SOD2, CD69, PITPNC1, RB1, CD8A, NREP, RNASE6, SKIC8,
TCEAL1, CLCA4, SELENBP1, FKBP1B, GUCY1B1, XPO7, RPS5, COPS7A, CDKN2C, SNHG32, SLC14A1, SNAP25, SLC15A2, ADAMDEC1, MMP12, PRF1, PRR7, RGCC, CASP10, S100P, AIF1, TBL1XR1, ENPP2, CLEC10A, EHF,
CPVL, PDCD2, WFDC2, DCK, GNLY, TPH1, TGM2, DRC9, ACP3, CCR2, ATP8B4, CLEC7A, NPL, RAD23B, GPRASP1, S100A14, TSPAN1, DPYD, ADAM28, SSX2IP, STOML2, CXCL1, RNF5, RAB4A, ARRB2,
TYROBP, MAVS, ABHD10, MRS2, SDHAF3, IL33, SPTSSA, ANKEF1, ITGA4, RPRD1A, HCK, TLR1, NKG7, THAP12, NRGN, CTSS, AMD1, PLN, GPR65, B3GNT2, SEPHS1, RRM2, NELL2, CADPS2, HCRT,
GZMH, SLC27A2, CLEC2B, GINS1, FASN, NME4, APMAP, POLR2G, KRT19, HP, CXCL3, DBT, GALNT14, FBXO28, APEX1, NUP37, IDH2, ADRA2A, PTPRO, LTF, HIKESHI, XCL1, OAT, CLNS1A, POLR1D,
H2AZ2, SERPINB3, KLRB1, DTWD1, NMU, DEFA4, PSME1, PIP5K1B, FCGR2A, SLC25A6, HILPDA, ACKR3, TBC1D31, SERPINA3, TSEN2, MAD2L1, KCNMB1, ACYP2, TSPAN7, ZNF277, GZMK, PCLAF, NMD3, POLG2, DLEU1,
TRHDE, UGP2, CPQ, HAUS4, COPS4, RPL10A, SUMO3, RMND1, INSM1, SERPINF1, SPAG6, SCAMP1, ENSA, FBXO3, OGFOD3, MAPKAPK5-AS1, TBXA2R, TPD52L1, CD96, JAK2, TAL1, MS4A3, OXA1L, RFC5, COMMD10

Decreased expression (250):
PEG10, SPINK1, SIRT3, MGLL, HSPA1A, KRT14, PTN, SLIT2, GPC3, STK10, IFI6, EMP1, DLK1, MX1, CCNA2, TNNC1, TM4SF1, OAS1, ANKRD11, PHLDA1, FOLR1, ELN, MET, HMGCS1, TLCD3A,
TUBB2B, CKM, AP3D1, GNAS, KRT23, RTN2, FGFR1, FSTL1, NAV2, ADGRG2, USP47, IKBKE, DOCK9, TTN, IER5, THBS4, SERPINE2, MEF2C, IFIT3, BST2, BRD4, ABHD4, PLXND1, ISG15, TRIO,
S100A10, PDZD2, GAREM1, SYNM, SLC12A2, CXCL14, LYPD1, GNA11, MYO6, SGCE, CDKN1A, SRPX, ZFHX4, IFI44L, S100A11, FBN2, STC2, CCN2, IGF2BP3, DHRS2, TENM3, HEY1, LCP1, LAMP1, PLK2,
PAPSS2, RELB, ACTN4, MFAP2, LIMCH1, LMNA, TNNI2, CD81, IFIT2, HMOX1, IFI27, CD320, DYNLL1, LRRFIP1, OAS3, MN1, RRBP1, MID1, SOX9, ITGBL1, KLHL41, CD55, TNS3, GGTLC1, KLF6,
TOMM34, PIEZO2, NCOA2, CHD7, GPX7, DDR2, SCGB1D2, SLC2A6, UPP1, GGT1, MICAL1, ATP9A, TENT5A, RHOBTB3, RHBDF1, TACC2, WASHC4, P3H2, PWWP3A, SKIC2, ACTC1, TNIK, PMP22, HSPB8, NOTCH2,
SWAP70, GOLM1, SERPINB5, BAMBI, RRAGC, IGF2R, AREG, CLU, TNNC2, SLC7A5, COL9A3, EPHB3, KRT17, PLXNA2, CRYAB, COL11A1, CLCN7, DSG3, EIF5B, ID4, ARFGAP3, LGALS3BP, FXYD5, PELI1, TIMP1,
MYL1, EFNB2, COCH, DUSP7, CTSV, SC5D, ENAH, CRABP1, XYLT1, RUNX3, PPFIBP2, SMAD3, EXOSC10, RRP12, PSMD11, REEP1, ZNF589, IRF7, SEC61A1, IGFBP6, LGALS3, PABPC4, MAP4K4, RBM34, AMOTL2,
CYP4B1, RHOBTB2, PLS3, LRRC17, SLC67A1, TAGLN, INAVA, SLC15A3, ZBTB16, PLEC, BAG3, CD70, INPPL1, APOLD1, HERC5, NID1, GSTP1, FBLN1, MED13, DYNC1LI2, IKZF1, PLAAT3, H1-0, SASH1, RAB8A,
P3H1, GADD45A, ECM1, RBMS1, LAMB3, TXLNA, ACTA1, SPATS2L, CHAC1, COL2A1, IL17RB, SEMA5A, PLEKHM1, GARS1, IGHMBP2, SIL1, ARHGEF2, COL4A3, MYL11, FILIP1L, OASL, PCDH9, GPX4, FBXW12, DNAJB2,
ZNF160, MVP, EGFL6, COL5A2, BIN1, PER1, AHR, ZNF611, KANK1, USP22, REC8, PDGFRA, YTHDF1, SPRR2B, PDGFD, SOWAHC, TNNI1, PSMD2, IGF2BP2, NDE1, ARHGAP17, PRRC2C, NR4A1, PJA1, EIF6

Gene set: LHCGR
luteinizing hormone/choriogonadotropin receptor. This gene encodes the receptor for both luteinizing hormone and choriogonadotropin. This receptor belongs to the G-protein coupled receptor 1 family, and its activity is mediated by G proteins which activate adenylate cyclase. Mutations in this gene result in disorders of male secondary sexual character development, including familial male precocious puberty, also known as testotoxicosis, hypogonadotropic hypogonadism, Leydig cell adenoma with precocious puberty, and male pseudohermaphtoditism with Leydig cell hypoplasia. [provided by RefSeq, Jul 2008] (NCBI Entrez Gene Database, 3973)
Link: https://ncbi.nlm.nih.gov/gene/3973
